Organism: Homo sapiens
Source: Enrichr library LINCS L1000 Chem Pert
Set type: genes differentially expressed after treatment with a drug or compound
Resource: https://clue.io/

Up-regulated or higher (42):
- C2CD5 (C2 calcium dependent domain containing 5)
- TRIM13 (tripartite motif containing 13)
- GUF1 (GTP binding elongation factor GUF1)
- JPT2 (Jupiter microtubule associated homolog 2)
- ADH5 (alcohol dehydrogenase 5 (class III), chi polypeptide)
- EI24 (EI24 autophagy associated transmembrane protein)
- CELF3 (CUGBP Elav-like family member 3)
- PRCP (prolylcarboxypeptidase)
- HSD17B11 (hydroxysteroid 17-beta dehydrogenase 11)
- GRID2 (glutamate ionotropic receptor delta type subunit 2)
- AP2S1 (adaptor related protein complex 2 subunit sigma 1)
- SORBS3 (sorbin and SH3 domain containing 3)
- ADRA2A (adrenoceptor alpha 2A)
- ARID5B (AT-rich interaction domain 5B)
- EPOR (erythropoietin receptor)
- COL8A2 (collagen type VIII alpha 2 chain)
- CASQ1 (calsequestrin 1)
- CARMIL1 (capping protein regulator and myosin 1 linker 1)
- DHRS7 (dehydrogenase/reductase 7)
- ADCYAP1 (adenylate cyclase activating polypeptide 1)
- CEP76 (centrosomal protein 76)
- BTF3P11 (basic transcription factor 3 pseudogene 11)
- FBXL12 (F-box and leucine rich repeat protein 12)
- CCDC59 (coiled-coil domain containing 59)
- ARIH1 (ariadne RBR E3 ubiquitin protein ligase 1)
- CACNG4 (calcium voltage-gated channel auxiliary subunit gamma 4)
- SMNDC1 (survival motor neuron domain containing 1)
- CBLL1 (Cbl proto-oncogene like 1)
- APEH (acylaminoacyl-peptide hydrolase)
- CRB1 (crumbs cell polarity complex component 1)
- ESR1 (estrogen receptor 1)
- C1orf35 (chromosome 1 open reading frame 35)
- CLDN15 (claudin 15)
- CACNG5 (calcium voltage-gated channel auxiliary subunit gamma 5)
- ABCD3 (ATP binding cassette subfamily D member 3)
- CPN2 (carboxypeptidase N subunit 2)
- APBA1 (amyloid beta precursor protein binding family A member 1)
- BMP10 (bone morphogenetic protein 10)
- NPHP4 (nephrocystin 4)
- C11orf71 (chromosome 11 open reading frame 71)
- LAP3 (leucine aminopeptidase 3)
- TGFBR2 (transforming growth factor beta receptor 2)

Down-regulated or lower (19):
ADAMTS8, ADCK2, ADRA1A, AGGF1, CD320, CENPC, CLCN7, COX7C, CPA2, CROCCP3, DDB2, EED, HSPH1, KERA, KRT19P2, MELK, PLSCR1, TAPBPL, TERF2IP

Set: CPC012 MCF7 6H-11k-629s-10.0
